ERBB2_knockdown_238_GSE8373
Homo sapiens, Enrichr library Kinase Perturbations from GEO

Study: GSE8373
Set type: genes differentially expressed after knockdown, knockout, mutation or overexpression of the named gene
Resource: http://www.ncbi.nlm.nih.gov/geo/

Up-regulated or higher (300):
NT5C2, PARK7, ETFA, CD27, CRYBA4, RNF166, SLC35F5, ASAH1, NRAS, MTHFSD, PIGP, FBXL20, RAB10, ATP6V0B, RUSF1, VAV1, NR1H2, GLRX2, USP54, FARSB, PAX6, ALAS1, MDGA2, TAGLN3, BCKDHB,
FAIM2, HNF4G, NAPB, AHNAK2, TMEM186, SCN1B, ABCC5, GALNS, H2BC17, KIAA0319L, PCSK1N, RASGEF1B, C19orf12, NUSAP1, THBS3, CADM2, NPDC1, GDF3, LSM11, APLP2, HSP90B1, SCNM1, SCPEP1, MAN1C1, GPAA1,
NANS, IFITM2, CLU, ADGRL4, ZNF451, ANAPC4, NOL3, THG1L, ARID3B, SNN, CHAF1A, MMAB, CAPN10, TTL, RPS13, OCIAD1, SMARCB1, CPZ, NFE2L2, C1orf159, DNTTIP2, CASR, ARFRP1, FGFR4, JAG2,
WIZ, DENND3, TSPAN18, HNRNPA2B1, THOP1, WDFY2, PTDSS2, FTH1, HSPA12B, VANGL2, IKBKE, LCMT1, ALX4, CTTNBP2NL, UBE2R2, MAT2A, PPARA, TRAPPC1, GPATCH2, DNAJB1, SRP68, CELSR2, CUTC, HHIP, AASS,
C5orf15, MPDZ, EID1, POLR2E, SACM1L, OBSCN, LXN, DOK1, BCL6, RNF2, GRIK4, RPL14, CAMK2G, PER1, SMC1A, CCDC43, GNG13, DBR1, VSIR, SOCS7, CEBPE, SNUPN, ARHGEF9, APOC4, CCT6A,
KLC2, IKBKB, MARCO, EXOC6, ABCC6, MGST3, KLF4, MSRB3, ABHD2, ABHD5, SARS2, NDUFS8, SPG7, CLPP, COLGALT1, NAA80, ITFG1, POLD1, TCL1A, QPCTL, VPS28, TBCD, TMEM41B, SSB, NR4A2,
ZNF593, ZCCHC3, MAN2B2, MMS19, TICAM2, NRSN2, ESRRB, SDHA, GPATCH3, GLTP, SLC18A2, ABCB10, RORA, PRMT5, IGSF9, MAGED2, MRPL53, ERLIN1, CAVIN1, PLXND1, FBXO39, CDC42BPG, MBD3, CFD, ELF2,
PDGFRL, CCDC124, MEP1A, HOXD4, MSR1, VPREB3, CD300A, ANXA11, LRTM1, DCLK2, TRAF3IP3, C5orf22, PTPRO, LSG1, TCN2, RIMS3, GCLM, INMT, LDHC, ILK, TCEA3, ELOVL1, ANKRD13D, PLEKHG5, MTF1,
AP3D1, CYP27A1, APP, GSC, RND2, AMPD1, MAPK10, ODAD4, RTN4, TRAFD1, VDAC1, TGFBRAP1, PBX1, GRB7, GARNL3, TIMP4, CACNB2, ARRDC5, NECTIN3, ST3GAL1, SEC63, XRCC2, RAP1B, MAPK11, MMRN2,
POLD2, ADCK2, C3, H1-0, FTL, POLA2, MRPL36, CTNNA1, FLOT2, PPIF, GADD45B, TEX55, CGGBP1, TSPAN3, PPP1R9A, SEPHS2, PRM3, CASKIN1, SFT2D3, NUDT4, TTLL10, ZMYND11, NAP1L1, PLEKHO1, H3C8,
ADGRF5, ATP6V1A, AMDHD2, STK39, DDX4, LZIC, CSDC2, MRPS9, MTPN, EVC, UBE2O, DRC9, FLJ22184, TCF19, TNFRSF11A, PRKRA, ENTPD5, MYOM3, PDCD7, DCN, TMEM176A, KCNQ5, LZTS2, SSR1, PILRB,
ZFR, FGG, KRT13, GGA3, CAMK4, NENF, B4GALT7, ZNF524, POLQ, SFTPC, MAP2K4, RHOB, PAFAH2, DDX56, ACACA, ASXL2, CTSW, RAB12, IGSF3, ADAMTS16, ZNF706, FTSJ3, MAST2, TAS1R1, FRG1

Down-regulated or lower (300):
CD79B, PLA2G2D, HTR7, DNAJC10, KIFC3, SFXN4, RWDD4, NASP, HDHD2, CMTM7, FGF1, CASP2, NDUFB3, HSPA1L, BAP1, NDUFA8, VAMP3, SPA17, ADGRA3, LOC102723903, TNF, DYRK1B, SENP3, TOB2, GGH,
GK2, IRF8, SNX25, PGM2, TNFAIP8, GCGR, MAPK14, DNAAF19, ANKRD42, FBXO45, TLE3, CD109, SAXO5, CCT7, CDCA7, SLC2A6, LCN8, RPS6KA1, PURB, PDE4A, F10, EXOC6B, OMA1, CDC42EP2, PRPF3,
TTC3, RPAIN, RCE1, COL11A1, VARS2, GPX5, RTF1, MAEL, SPZ1, MRPL54, CLK3, SAA2-SAA4, ACBD3, SOCS5, BANP, VRK3, HASPIN, UBE2C, ZFPL1, ZNF277, VAV2, GSTM1, C17orf75, SLC27A5, KIAA0753,
RBM44, DNAJC1, TNFSF11, AGPAT4, SELL, RNMT, SEPTIN4, SMC1B, UMOD, CDH16, GNAI1, RAB17, DUSP8, SHMT1, DEGS2, MCPH1, BIN3, OXA1L, C16orf78, TULP2, NCOA1, WWOX, DHX34, CHGB, IER5L,
LRIG1, FBXO31, IL13RA1, UBAP1, ISCU, FCSK, UBE2D1, ALDH1L1, MTRF1L, NUDT18, COCH, MARK2, MAIP1, SMAD6, SPSB4, SST, MEIG1, BNIP3, NCAM1, SEPTIN14, RND1, SLC1A4, AKAP4, HIGD2A, SYT5,
DNALI1, GPX6, ADPRS, DDX19B, RAVER1, ACSBG2, GRM8, PPP1R3C, LCN2, SPINK5, PLSCR3, SUSD4, CATSPER4, IFT81, ARPC5, RHEB, ELP1, FAM3D, CHMP7, HECA, SLC4A7, PLCG1, CCT6B, FAT3, KDELR3,
CIMAP1C, IL6, SLC12A4, TRIM24, RPUSD2, ZNRF4, ANAPC7, GRAP, ASB1, PALM, NRF1, IQCH, LTBR, PSMB3, GAB3, WASF2, SCMH1, SLC9A2, C2CD3, CORO1A, GAMT, ECE1, TEX101, ZNF496, CD8A,
SUCLG2, TRIML1, JAG1, CHEK2, ALKBH6, RAB3IP, DHDDS, ALG3, SLC25A41, ATP13A2, HYDIN, UPF2, CDC42EP1, GLT6D1, HCN1, CTBP1, PDLIM2, PSMC6, CUTA, ATP6V0A2, PHYHIPL, SERPINA1, SQLE, NUDT2, CRK,
ARIH2, RETSAT, MBTPS1, JPT2, FHL5, GNA12, STXBP1, TREX2, SPPL3, ADAM30, AMIGO3, SLTM, SNCB, SETD4, YES1, DENND2A, TUBB6, KIAA1614, CXADR, CMTM2, DKKL1, AQP7, VPS13A, SLC6A6, UBE3C,
TSPAN17, MMP3, SLC3A1, FAAP100, L1CAM, ELOVL6, ADGRE5, MYBPH, GNG4, TTC23, SNTG1, SPATA16, ST8SIA5, ZAR1, HLX, GPD2, SSBP4, COL25A1, MAPK8, MOAP1, ATP6V1G2, PTS, SHQ1, USP20, SFXN2,
TINF2, DAAM1, SUSD6, GAPDH, RIOK1, CPXM1, CLIC3, WBP2, ADAM33, SYNGR2, LRRC8E, EIF2B4, PFN3, ATP6V0A1, STARD10, LMTK1, CFAP68, TERF2IP, RABAC1, NEU1, TOLLIP, CDH13, STAT1, ADAMTSL2, NCK1,
PPM1J, CSPG5, ACAD8, BCL2L1, KCNC3, APOE, GPR135, FBXL3, COX6A1, TMED1, MAPKAPK2, BCAT1, GABRB1, SRXN1, RNF31, CARD10, TMEM91, PRELID3A, TWIST1, DNMT3A, RDX, C12orf56, SPATA7, SQOR, DUSP11
